Gene set: BRD-K61033289_15-Deoxy-?12,14-prostaglandin J2_HT29_24.0_h_10.0_um
Species: Homo sapiens
Database: Harmonizome dataset LINCS L1000 CMAP Signatures of Differentially Expressed Genes for Small Molecules
Set type: small molecule perturbation
Association: gene-small molecule associations by differential expression of gene following small molecule perturbation
Measurement: gene expression by L1000 assay

Increased expression (134):
1060P11.3, ABCB6, ABHD4, ABLIM1, ACKR3, ACSL1, ADAM10, ADM, AKR1B1, AKR1B10, AKR1C1, AKR1C2, AKR1C3, ALDH3A1, ALDH3B2, APOC1, APOD, BLVRB, C3, CA12, CBR1, CBR3, CD14, CD163, CEBPA,
CEBPG, CES1, CHI3L1, CLCA2, CLCA4, CLU, CSTA, CSTB, CTSL, CYP1B1, CYP4F11, DIO2, DST, EGFR, ELOVL5, EMC3, EMP1, ENDOD1, EPHX1, FABP7, FLG, FOSL1, FTH1, FZD7, G6PD,
GCLC, GCLM, GFPT2, GJA1, GLTP, GLUL, GPC1, GPX3, GSR, GSTA4, H1-2, HMOX1, HPSE, IGFBP6, IL11, IL18, IL1R2, JAG1, JUN, KCNK1, KLF4, KRT17, KRT5, KRT6A, KYNU,
LAMA3, LAMB3, LOXL2, LYPD3, MAFB, MAP1B, MAP4K4, ME1, MIR22HG, MMP3, NAMPT, NOTCH3, NPC1, NQO1, ORM1, PCOLCE2, PDZD2, PGD, PHLDA2, PI3, PITX1, PLIN2, PLPP3, POPDC3, PRDX1,
PTGES, RAB5IF, RGCC, RIT1, S100A7, S100A8, S100A9, SELL, SERPINB2, SLC2A1, SLC31A1, SLC3A2, SLC7A11, SLC7A5, SLPI, SMOX, SOD2, SPARCL1, SPRR1B, SQSTM1, STEAP1, TALDO1, THBD, TIMP3, TNFRSF1A,
TRIB3, TRIM16, TSKU, TSPAN7, TUBB2A, TXNRD1, UCHL1, UGDH, VWF

Decreased expression (75):
- ABAT (4-aminobutyrate aminotransferase)
- ADGRG6 (adhesion G protein-coupled receptor G6)
- AKR7A3 (aldo-keto reductase family 7 member A3)
- AMIGO2 (adhesion molecule with Ig like domain 2)
- ANXA4 (annexin A4)
- ASS1 (argininosuccinate synthase 1)
- BST2 (bone marrow stromal cell antigen 2)
- C7 (complement C7)
- CAST (calpastatin)
- CCNE2 (cyclin E2)
- CCNG1 (cyclin G1)
- CCNG2 (cyclin G2)
- CD200 (CD200 molecule)
- DEPTOR (DEP domain containing MTOR interacting protein)
- DLK1 (delta like non-canonical Notch ligand 1)
- ENC1 (ectodermal-neural cortex 1)
- ENOSF1 (enolase superfamily member 1)
- FAM13A (family with sequence similarity 13 member A)
- FARP1 (FERM, ARH/RhoGEF and pleckstrin domain protein 1)
- FILIP1L (filamin A interacting protein 1 like)
- GATA2 (GATA binding protein 2)
- GATM (glycine amidinotransferase)
- GOLGA8B (golgin A8 family member B)
- H2BC8 (H2B clustered histone 8)
- H4C3 (H4 clustered histone 3)
- HADH (hydroxyacyl-CoA dehydrogenase)
- HEPH (hephaestin)
- HES1 (hes family bHLH transcription factor 1)
- ICA1 (islet cell autoantigen 1)
- IDH2 (isocitrate dehydrogenase (NADP(+)) 2)
- IFIT1 (interferon induced protein with tetratricopeptide repeats 1)
- IFITM1 (interferon induced transmembrane protein 1)
- IFITM2 (interferon induced transmembrane protein 2)
- IL17RB (interleukin 17 receptor B)
- KRT23 (keratin 23)
- LGALS4 (galectin 4)
- LGR5 (leucine rich repeat containing G protein-coupled receptor 5)
- LOXL1 (lysyl oxidase like 1)
- LPAR6 (lysophosphatidic acid receptor 6)
- LUM (lumican)
- LYZ (lysozyme)
- MAN1C1 (mannosidase alpha class 1C member 1)
- MARCKSL1 (MARCKS like 1)
- MGP (matrix Gla protein)
- OLFM4 (olfactomedin 4)
- PBLD (phenazine biosynthesis like protein domain containing)
- PLCB4 (phospholipase C beta 4)
- PLCL1 (phospholipase C like 1 (inactive))
- PLEKHA5 (pleckstrin homology domain containing A5)
- PLN (phospholamban)
- PSMB8 (proteasome 20S subunit beta 8)
- PSMB9 (proteasome 20S subunit beta 9)
- PTGIS (prostaglandin I2 synthase)
- PTGS2 (prostaglandin-endoperoxide synthase 2)
- RASA1 (RAS p21 protein activator 1)
- RFX5 (regulatory factor X5)
- RGS1 (regulator of G protein signaling 1)
- RGS2 (regulator of G protein signaling 2)
- RNF128 (ring finger protein 128)
- RSRP1 (arginine and serine rich protein 1)
- SLC38A2 (solute carrier family 38 member 2)
- SORL1 (sortilin related receptor 1)
- SOX4 (SRY-box transcription factor 4)
- STMN1 (stathmin 1)
- THBS1 (thrombospondin 1)
- TM4SF4 (transmembrane 4 L six family member 4)
- TMSB15A (thymosin beta 15A)
- TOX3 (TOX high mobility group box family member 3)
- TRIM2 (tripartite motif containing 2)
- TRIM22 (tripartite motif containing 22)
- TSPAN8 (tetraspanin 8)
- TUBA1A (tubulin alpha 1a)
- TYMS (thymidylate synthetase)
- VCAN (versican)
- ZBTB20 (zinc finger and BTB domain containing 20)
